Organism: Homo sapiens
Source: Harmonizome dataset Carcinogenome Chemical Perturbation Carcinogenicity Signatures
Set type: small molecule perturbation
Association: gene-small molecule perturbation associations by differential expression of gene following small molecule perturbation
Measurement: gene expression by L1000 assay

Increased expression (35):
MYLK, EPN2, LCN2, RRS1, GSTZ1, RPL39L, MAMLD1, P4HTM, DYNLT3, CYCS, MLLT11, BACE2, TIMM22, CHMP6, AGL, RPP38, NR3C1, MINDY1, E2F2, MOK, SNAP25, HOOK2, KCNK1, NOL3, RHOA,
CCL2, GATA2, SMARCD2, HOXA10, CHN1, MRPL17, SFTPB, FAM216A, DHRS7B, BLM

Decreased expression (27):
LDHD, SLC7A5, CASP7, ZNF586, TLR4, OXA1L, IARS2, TMEM109, SLC25A13, RAI14, CCNB1, FABP5, ST6GALNAC2, DNTTIP2, YME1L1, WDR7, EGF, HYOU1, MACF1, NRIP1, ATP6V1D, NT5DC2, TM9SF3, SLC5A6, IL20RA,
GRAP2, ACLY

Set: CRCGN009_HEPG2_24H:B22
tolbutamide 4.97 um perturbation at 24 h in HEPG2 (Carcinogenome)
